# Sapanisertib_A-172

Organism: Homo sapiens
Source: Harmonizome dataset Tahoe Therapeutics Tahoe 100M Perturbation Atlas
Set type: drug perturbation
Association: gene-drug perturbation associations by differential expression of gene following drug perturbation
Measurement: gene expression by RNA-seq

Sapanisertib perturbation in A-172 cell line (Tahoe Therapeutics)

Increased expression (100):
SLC39A11, PALM2AKAP2, CDH13, HDAC9, ABL2, CSTB, DST, AKAP12, IGFN1, RND3, CANX, PBX3, MACF1, TFPI, SPTBN1, TRIO, FBXL7, PODXL, EGFR, SQSTM1, NAV2, ADAMTS6, SEMA5A, MSI2, ZBTB20,
HSP90B1, ABCA1, FNIP1, RABGEF1, TPM4, SP100, AUTS2, RASAL2, RHOBTB3, DOCK5, MMP12, PRKAG2, LOX, SDCCAG8, KCNQ5, ASPH, IGFBP3, SORBS2, HERC4, GBE1, NPC1, COPA, HS3ST3A1, GOLGB1, AHNAK2,
SLFN5, ITGA2, VIM, IL1RAPL1, PDE4D, ANKIB1, LIMS1, XKR6, DSG2, SOD2, EFNA5, JMJD1C, LPP, CALR, DIP2C, ASH1L, IQGAP1, KCNMA1, IGF2BP2, ANKRD30B, LHFPL2, CRYM, GPC6, IFIT3, DSPP,
CTSB, ZEB1, PPFIBP1, CD109, CYTH3, CEP170, VCL, RPS6KA2, ZSWIM6, EXT1, EEF2, DGKG, HIVEP2, MAPKAP1, NEDD4, TTC3, MCL1, GFPT1, RPS6KC1, TNKS, LAMC1, ERBIN, IFIT2, DOCK9, AFF4

Decreased expression (100):
TMSB10, GAPDH, DCBLD2, DLG1, MT2A, FBN1, S100A10, SERPINE1, COL1A2, CD44, DPYSL3, SPARC, MT1X, PLAT, LOC112694756, POLR2A, SLC8A1, ERRFI1, HLA-B, ACTN4, FTH1, FLNB, HLA-C, GNAS, KLF7,
NHS, NPR2, UBC, MB21D2, NFKBIZ, HSP90AA1, S100A4, RRM2, PXDN, THBS2, RBM25, NUCKS1, NAP1L1, TMOD1, ITGB1, PTMA, TNFRSF10B, YWHAQ, SP3, TMSB4X, TUBB4B, SEPTIN9, SLC6A6, TENT4A, XPO1,
HSPB1, COL3A1, DIRAS3, OGA, MAP3K2, PSD3, ELL2, HMGB2, RUNX1, CACNA2D3, HIVEP3, SBF2, RTN4, TRIM22, LOXL2, IFITM3, RNF145, LY6E, PLOD2, RIPK1, PRKD3, DHX9, C1D, MAP4, GASK1B,
P4HA2, LRRC49, RRBP1, YEATS2, SDC4, ABCC4, DDX5, NFIX, WDR41, CKAP4, SLC22A23, RNF19A, MYL12B, WTAP, TNIP1, ZNF217, UBE2O, GSE1, FAM162A, IQSEC1, CALM1, APAF1, SMIM44, PKM, TWSG1
